# LY75

Organism: Homo sapiens
Source: Harmonizome dataset LINCS L1000 CMAP CRISPR Knockout Consensus Signatures
Set type: gene perturbation
Association: gene-gene associations by differential expression of gene A following perturbation of gene B
Measurement: gene expression by L1000 assay

lymphocyte antigen 75 (NCBI Entrez Gene Database, 4065)

Increased expression (250):
PRKACB, CA2, VCAM1, SDC1, BCL2A1, LXN, CXCL12, CSF2RB, STXBP2, ZDHHC6, CXCL14, GREM1, CD40, GZMK, LTF, GUCY1A1, RNF167, ACP5, HTRA1, EVI2A, ADAMDEC1, IDH2, TFF1, COL10A1, EIF5A,
NUSAP1, DCXR, METRN, ACTN1, CSGALNACT1, VNN1, CDC20, ARG1, PON3, MAP7, BANK1, ADGRG6, CYP4F3, DNAJA3, SPINT2, MCUR1, ASPN, NUAK1, LCN2, CDCA4, RGS10, RAPSN, RAB13, CXCL9, SGK1,
CEACAM8, PRG2, PLXNC1, SLC39A8, RNF130, F12, CPVL, ARPC4, TCN1, SCD, CLC, NMU, ACSM3, EPYC, TMEM45A, SAMSN1, GPX1, FASN, MYH10, LOXL2, TECR, TST, TGFB1, DACH1, GSTO1,
DNASE1L3, CHEK2, CD69, SREBF1, FADS1, HBB, PRDX2, POMZP3, S100A8, GPR137B, TFR2, SRGN, GNAS, JCHAIN, RNASE6, SPCS1, BIRC5, MTHFD1, NQO2, UGT2B28, TARP, CTSK, PLA2G7, LYZ, FCER1A,
ALCAM, CD52, PCK1, SLC6A8, ALDOB, C1orf115, PLA2G4A, P2RY14, COL11A1, ECI2, MMRN1, KLRB1, ERI2, MMP12, CPS1, FYB1, GATM, HSPA2, COBLL1, NRGN, EPHB4, TPD52, CDKN3, ABHD10, ESR1,
LAGE3, CD36, UROD, ITGAE, ABLIM1, LSM2, MMP11, CALD1, FAM171A1, POLR2I, THBS2, PRRC2A, SLC17A3, MAF, HMGA1, PPIF, CCR5, TMSB15A, RGS1, IFT27, CST7, IQGAP2, BRCA1, IL18RAP, SLAMF7,
GCAT, CYTIP, RNASEH2A, GPNMB, CBR3, PLEK, DGKZ, PTTG1, DMTF1, SELL, LEFTY1, ALDH8A1, ISOC2, COMP, DUT, IFRD2, RPL36, CHST15, CLEC2B, PPA2, SPINK4, G6PC1, DAB2, CLTB, PGLS,
AKR1A1, PEPD, PCSK1N, GZMA, CLIC2, NHS, CD8A, SLC37A4, DOCK4, ASF1B, PDLIM7, IDI1, RAI14, DEFA4, GINS1, GOLGA7, PNPLA6, CMPK1, NOX4, ZFAND1, CHN2, IFITM3, SLC2A10, COTL1, BMX,
CPA3, CD200, COL18A1, CCRL2, RASGRP1, ARL2, CRELD2, PITPNC1, PLAU, FXYD2, S100A9, SRPRB, IVNS1ABP, PPP2R5C, FCN1, ACKR3, SLC25A11, AP2S1, DLGAP5, BMP6, UROS, H1-0, KIFC1, GIMAP6, FOXM1,
GJA1, SLC25A15, NME4, RNF187, IDO1, AKR7A2, FCGR3B, AGPAT1, MTUS1, AP2M1, KLRK1, MBOAT2, CCNF, C1orf54, PTGIS, ARNT2, MICAL2, BBX, SNCA, RAD23B, MS4A4A, MCTP1, S100A12, MYBL2, RPS14P3

Decreased expression (249):
SSBP2, RPS4Y1, PTN, KDM5D, MX1, SPRED2, CYP4B1, EIF1AY, AKR1C2, SYNGR3, TENT5A, SYBU, TRIM22, IFI44L, EMP1, FGG, ACTC1, TM4SF1, MAGEA3, BEX1, KLF6, ITM2A, NAMPT, NFATC3, CYP1A1,
ATF3, FLRT3, AKR1C1, TTN, ISG15, STEAP3, SLC39A6, TFF3, TCTA, CALCA, EGR1, APLP2, SLC2A3, YWHAH, CFD, SFTPB, S100A11, SIRT3, DDX3Y, PSMD11, CD99, NRIP3, ZMAT3, PEG10, MAGEA12,
PBX3, LGALS3BP, ACTA1, NEAT1, GLUL, TNNC1, CDKN1A, IKBKE, HMOX1, PHLDA1, TGFBR3, FMO2, ATP1A2, HSPB8, NEFH, PTP4A3, CHAC1, TLK2, SERPINB3, FHL2, CXCL8, DDX21, MAP1A, SNX7, CXCL2,
CMAS, OGT, PER2, BPIFA1, RAB11FIP1, SELENOP, SPATS2L, KRT15, THBS4, MAT2A, CEACAM6, DSTN, RAB1A, NPIPB3, CRYAB, GAB2, IGFBP5, ID1, H2BC12, SS18, AUTS2, DUSP5, GPRC5A, TICAM1, TRIO,
MAP1B, APOD, CKM, DLK1, RTN4, ID4, COLGALT2, MAGEA1, ADGRL2, GAP43, SELENBP1, SPRY2, GAPDH, IGF2BP3, IRF7, SNAPC3, PELI1, TNFRSF10B, OAS1, IER5, FOLR1, TIMP1, SLC35D1, ZBTB43, TMEM267,
TTC39A, VEGFA, HIC2, PLCE1, FEM1C, PGGHG, TUBB2B, SCGB1A1, DCLK1, RHOBTB3, ZBTB16, STC2, CCL2, TMEM131, PLPP1, FN1, PRSS23, RRAD, ASNS, HBEGF, PTPN13, YWHAB, CRYBG1, ANKRD11, GAREM1,
CCN3, SASH1, IFI44, RPH3A, FGA, SERPINB4, ITGA7, BCAT1, RBPMS, SLC35E3, SERPINB2, VAMP1, IRS1, APOLD1, MYC, PLEKHB2, FOXD1, YBX3, TIGAR, NUDT9, KBTBD11, ELN, NECTIN3, DHRS2, BCL3,
RAB6A, CDK7, LY6D, DES, FRS2, EYA2, AHCYL2, IGFBP6, AZIN1, MT1M, DIXDC1, LAMB3, FABP5, NOTCH2NLA, DCLRE1C, REEP1, MRPS30, RSF1, SLC34A2, HERPUD1, FGB, PAPSS1, AGT, RSRC2, MYL2,
SLN, RPS6KA3, LMO3, KANK2, SCD5, STK26, COL6A3, APOA2, MMP1, SERINC1, CX3CR1, BTG2, CTTN, SLC35G2, EIF5, ENTREP1, PRKCB, NPTN, HNRNPDL, NEFM, SIK3, STK38L, JAG1, S100A4, MGP,
MED17, KLHL41, RGS16, ITPKC, CD55, SNAP25, ZC2HC1A, SPTBN1, MBOAT7, PHLDA2, SSB, RNF128, PIGG, MED13, SRSF1, CLN5, MVP, YTHDF1, MAP3K1, SCAMP1, HSPA5, XPO7, IFIT3, POSTN

Link: https://ncbi.nlm.nih.gov/gene/4065
